Organism: Homo sapiens
Source: Harmonizome dataset LINCS L1000 CMAP Signatures of Differentially Expressed Genes for Small Molecules
Set type: small molecule perturbation
Association: gene-small molecule associations by differential expression of gene following small molecule perturbation
Measurement: gene expression by L1000 assay

Increased expression (83):
1060P11.3 ACACB ACTC1 ADD3 ALDOC AMDHD2 AP3D1 ASCL1 ASMTL ATF3 BNIP3L BRD2 BTG1 CADM1 CALCA CALM1 CCDC92 CCNG2 CDKN1A CEMIP2 COL13A1 COLEC12 DDX3Y DEGS1 DKK3
DMAC2L EDN3 EGR1 EPAS1 FAM50A FBXO21 GNAI2 GPM6B H1-2 H2AC6 H2BC12 H2BC12L H2BC5 HSPA1A IER5 IFI30 INSIG1 JAG1 JAK1 KIF2C KPNA2 LGMN LGR4 LRP4 LSS
LTBP1 MAF MAP1LC3B MAST2 MATN2 NDRG1 PCOLCE2 PLPP3 PTN RBM25 RPS4Y1 SC5D SDC2 SELENOP SEPTIN10 SIX1 SNAP23 SPTLC2 SQLE SRPX STXBP1 SWAP70 TENT5A TIMP3 TLE1
TSPAN13 TUBA1A TUBB2A TUBB2B TUBB3 WASHC4 WIPI1 ZNF395

Decreased expression (108):
AADAC ABLIM1 ADH1B AKR1C3 ANP32A ANXA1 APOC2 ARG1 ARPP19 ASPN ATP6V1D AZGP1 BCL11A C1R C1S C3 CCL19 CD200 CD58 CDK1 CDK4 CEACAM1 CFB CFH CFI
CFLAR CRYZ CXCL10 CXCL9 CYB5A DEFB1 DKK1 DNAJC12 EDEM3 ELOVL6 EMG1 EREG ERH ESR1 F5 FIS1 GALNT12 GDF15 GRIA2 GUCY1A1 HBB IFITM1 JADE2 KCNN4 KLK10
KRT18 KRT23 LHX2 LOXL1 MANSC1 MAP3K5 MCTP1 MDK MGST2 MMP7 MNDA MPZL2 MRPL3 MTHFD1 MYC MYO5C MYRF NDRG2 NIBAN1 NREP OLFM4 PLAAT4 PLAC8 PLAT PLPP2
POMZP3 PON2 PRKCA PSMB8 PTGS2 PYCR1 RAD51C S100A2 S100A9 SCEL SCNN1A SERPINA1 SIAH2 SLC27A2 SLC5A6 SNRPE SORBS2 SORD STEAP1 SULF1 TACSTD2 TFPI2 TFR2 TGM2 TM4SF1
TMEM109 TMEM176B TOMM70 TOP2A TRIM14 TRIP6 UGT2B28 VCAN

Gene set: BRD-K64890080_BI-2536_HT29_24_h_1.11_um
